Silenced gene: ELP6
Species: Homo sapiens
Database: CM4AI KOLF21J CRISPRi Gene Perturbation Atlas, Harmonizome

Up-regulated genes (263):
ZNF345, C1orf105, EXOC3L1, TMEM151A, MEP1A, AMER2, PRDM16, SHISA3, NOTUM, SNAI2, KPNA7, SLC36A3, TNIP3, ZDHHC15, THEMIS, NME2, CLCNKA, DNAJC5G, USP25, KLHDC7A, FFAR4, TMCO2, OR9H1, AKR1C8, TMIE,
DLK1, TTC16, ATP5PB, SLC10A4, PLCXD3, WNT9B, LYZL6, LGALS14, CTSS, H2BC12L, GNRHR, GCKR, PTP4A1, PTH, GALNT5, PCM1, NEU4, STRC, SPATA31C2, MYD88, AKR7L, LYPD5, FSCN2, SHISA8, FRMPD1,
PPP6R1, TEF, SPEGNB, PNPLA1, ZNF287, C3orf38, CACNA2D4, FOSB, KRTAP13-4, BMP1, FGB, BTN3A1, TMEM258, ZNF98, FOXP3, AVP, SPAG8, CD177, SIX3, CST11, SMIM30, APBB1IP, SLFN11, RTL9, MPHOSPH9,
CD8B2, PRSS22, SARS1, KLK12, APOBEC3H, RPS18, TCF20, C19orf67, OR1B1, HTR1B, FXYD3, KCND1, NLRC4, GIP, UBXN10, PHOX2A, CRKL, MT4, CHRM4, ZNF12, MAP3K2, PRSS41, C17orf100, GNB1L, CHST5,
MSMP, F5, ROPN1B, KLHL31, PPP1R9B, FMOD, XBP1, MYH8, GTF2A1L, NEK1, HUS1B, RTCA, TCP11, EIF2S2, PRDX1, LY96, PRAM1, AGBL2, SYT15, ODAD1, GPR101, OPRL1, EMC4, RPL21, CFAP299,
GFI1B, HNF4A, NOS3, PRB2, PPP1R14B, IKBKG, RTN4RL1, ELP4, OR4D2, SLITRK1, TEX53, ZBTB16, PDCD1LG2, FDFT1, MSS51, TMEM88, GOLGA6L7, TRPV3, RNF39, GALR3, HAPLN3, RTRAF, TAS1R1, OVOL1, ANKS4B,
CDK16, PRRT1, CROT, DSG1, GABRR1, SLC17A1, PSME1, ACOX2, PFN1, OTP, DUSP12, GYPB, FGF18, EIF1AX, DNM1L, RPL10A, KLHL6, TLDC2, SPEF1, PNLIPRP2, BRICD5, PTPRQ, NPIPA6, HES2, SYTL3,
DHH, XRCC1, IMPG1, CHRNG, ADGRF4, GIPC1, RPL35A, DUSP13B, CHRNB2, AP3S1, OR51M1, DDX28, MAGIX, PGD, HRG, PGAP2, CDC20, LCNL1, LAMA1, GPR62, LY6G6C, CCDC117, EEF1AKMT1, SECISBP2L, WFDC5,
SLC46A2, RNF224, PNKD, DMTN, DEFA5, AASDHPPT, EDDM3B, RBMX, RAB5C, ASZ1, MAST2, VAV1, RPS2, KCNA5, NPHS2, HORMAD1, GARIN1A, SMIM35, FOXJ1, ATRIP, LMOD2, ING1, ITK, H1-8, TGM4,
FKBP4, TRAK1, PDCL2, INCENP, SLC22A16, BEND2, LAMP5, HLA-DMB, PRR35, PRKAR2B, CSTL1, LGSN, HDDC2, ZNRF3, HMGA1, MMP12, CEL, HINT1, LOC124900192, PGA5, HCRTR1, MOSPD3, MVK, PLET1, SPINK13,
AGBL1, KLRF1, LKAAEAR1, ABCC12, TMSB15C, MAGED2, RTL5, ALPK2, OR2AJ1, CLDN16, RHEX, PTGER1, LRRC25
